# Vorinostat-Resistant Hct116 Vorinostat-Resistance Candidate GSE56788 6

Organism: Homo sapiens
Source: Enrichr library RNAseq Automatic GEO Signatures Human
Set type: genes differentially expressed between conditions of a GEO RNA-seq study

Up-regulated or higher (250):
EPC2, TAF5L, NECAP1, HMGA2, ZBTB38, SBDS, HSPA4L, DAP, MALL, CD59, ZNF518A, ZNF33B, CD164, VARS2, CORO2B, PLAUR, CAMK2N1, DEAF1, SH3GL1, MAP3K13, TOR1AIP1, DLD, RIOK1, RAD18, KIAA1191,
RNF11, SAMHD1, CDKN1A, FURIN, SEMA7A, ELK3, TRIM44, MT2A, C17orf58, HAPSTR1, FASTKD2, MINDY2, SLC4A7, TTC19, UFL1, PPP2CB, LAMTOR3, PSD3, KCNH3, NDUFAF6, GPAT3, BCAR3, VGF, GFM1, PSPC1,
NR2F2, ITSN2, ADGRF1, NOMO1, ACSL5, KRR1, AKAP12, RESF1, TAPT1, SYNJ2, BLZF1, DUSP4, SPATS2, NFXL1, ADI1, SYTL3, SCG2, VASP, PRSS3, HOXB7, KLF6, MT1E, ARMC5, PHLDA1, CLDN2,
ANKRD13B, OXSR1, VTI1A, NSF, TMCO1, DIP2B, SFN, MDM2, SPRING1, PEBP1, MARF1, GNG5, CELSR3, TIGAR, TMED3, CTSC, PBDC1, SELENOT, HS3ST1, RPS6KA1, HAS3, SERTAD1, NOP2, FERMT1, NAV3,
TTC27, ITPRIP, FHL2, CDCP1, MOB4, YAP1, POLR3B, MRPL39, PITRM1, DNAJC3, AP1S2, TMEM158, NOMO3, JUN, PPP4R3A, ABHD12, NTAN1, GBF1, STK10, RTN4, ANXA5, AHNAK, ACTB, BLOC1S2, GDAP1,
UBE2H, TSC22D1, EREG, PYGB, STMN3, SDC4, H3-3B, PITPNC1, KLC2, KMT5B, SERPINB8, PMAIP1, UBC, LAMA2, CDC42, KCNQ2, EHD1, MTMR2, PLEK2, POLR3A, FNTB, PIP4P2, RPL26L1, WWTR1, USP24,
ELP1, MYH15, TUBA1C, TMEM109, PNMA1, COMMD2, ACTR1A, GJB3, AP2A2, RIOK3, SSH1, PIGS, TRIAP1, ASCC1, EMC7, PDCL3, SEC24D, WNT9A, PPM1D, SH2B3, ODF2L, UTP4, LONRF2, SDHAF3, USP4,
TXNDC9, TAF7, LARP1B, NOMO2, TERF2IP, PDIA5, MORC4, TPM1, SPOPL, OSBPL11, UBE2C, NBN, IGF2BP3, PLAU, ESYT2, EFNB2, ARHGAP17, GUK1, HPCAL1, AKAP13, KLF5, PLEKHB2, RHOB, NBPF1, AGO1,
PRKAR2A, NRBP1, PHLDA2, SPOP, CARM1, ERLIN1, PTPA, KRTAP2-3, LAMB3, FNDC3A, PHTF1, PI4K2A, AP1S3, SMURF1, CDC42EP3, MACF1, ECD, RNF19B, TMEM9B, QKI, LAMC2, ITGA6, OSBPL8, CENPW, SCAF8,
RANBP9, EOGT, SH3KBP1, ERRFI1, CALM3, CTR9, EMP1, PSMB7, AMPD2, MADD, PRKACB, ZNF649, DIS3, CYRIB, SEC11C, ODC1, SIPA1L1, PDXP, OSBPL3, SERPINE2, PTP4A1, HMOX2, MAP3K5, SREK1IP1, ABHD5

Down-regulated or lower (250):
TMEM214, GAMT, PCSK9, COA3, PYCR1, CISD3, INSIG1, TAF10, PPP1R10, IFI30, GRK6, ASF1B, ESYT1, DHFR, SRPRA, LTAP1, TMEM256-PLSCR3, TUBA4A, DNAJB14, PLOD2, ZNF704, KRTCAP3, CNPPD1, SLC46A1, RNASEH2A,
PDHB, HTRA2, METTL23, TOMM6, ABHD11, RETREG2, CFD, MYO1C, COQ5, MLF2, NELFE, AIF1L, BAP1, ANGEL1, PRR13, DRAP1, CFDP1, PROCR, DLG5, ORC3, ACOT13, RPL9P8, ATP1A3, SLC39A4, GPS2,
COA4, PLEKHG2, CPNE3, FOXRED2, APEX1, RNF41, DVL2, CRABP2, CCNB1, ZC3H10, LY6E, HSP90AA1, SLC25A11, G6PC3, PRIM1, ATP5MC1, MEA1, JTB, NAGA, SLC37A4, CIZ1, SNX17, TSEN34, SLC29A2, ZMAT2,
FANCG, RPL28, CDC25B, XPOT, RPRD1A, HMGB2, GALNT6, TK1, TNS3, MRPL45, PNRC2, ARFIP2, CCNK, MRPL24, UQCC3, FSTL1, RFC5, RING1, SCD5, RFX5, PPP3CB, SMUG1, SLC29A1, PGP, FAM120AOS,
SMARCC2, C19orf48P, STAT6, HR, MLLT6, AXL, INTS6, AURKB, BCL2L2, SLC7A2, SIGMAR1, PSMB5, RBM23, DAZAP2, RBM15B, SCD, APEH, MYL6, RPL22L1, NUP37, GINS4, DPH5, METTL1, RMI1, COPS6,
RP3-461F17.3, TRIM2, TIMP2, PPP1R15B, ERBB3, C8orf33, TASOR, PFDN6, ADCY3, RPL13, NOP9, CDCA3, FLOT1, DEPDC1, HOOK2, RNF213, HMBS, LRRC20, PRPS2, COMT, MRPL43, CDK2, NEBL, FEM1A, PREB,
TPI1, APRT, KLHL36, FADS1, TINF2, SELENON, NUCKS1, RNASEH2C, FIBP, RAP1GAP2, MTX1, GCAT, FGFR4, POLR2G, ZNF740, SMIM30, NAXE, MRPL12, SLC25A10, ABHD15, OXA1L, COPS7A, CENPB, TIMMDC1, MCM3,
NRDC, UBXN1, MLST8, CBX6, LTBR, MRPS7, PEX19, CYBRD1, ST6GALNAC4, MRPS16, PLPBP, NOL3, GYS1, PTGES2, KANK2, ABCB6, OST4, NME4, SLC2A4RG, MYBBP1A, BRD3OS, ZNF395, UCP2, MPI, TAF12,
RAD23A, THOC6, CHTF8, TNNT1, TBL2, TMEM141, BCKDK, SURF1, PAGR1, GBA1, MLX, ARHGEF19, CXCL16, KNSTRN, PPDPF, NDUFAF3, SLC1A5, DFFA, RWDD2B, PLEKHG6, GMPR2, PRSS8, TRMT1L, NECAB3, APH1A,
TUBG1, RAB3D, CLDN7, DHRS3, TUBB4A, SHC1, LPAR2, DNAJC14, DNPEP, NUCB1, EHBP1L1, PDZD11, CXADR, VPS52, ATF4, RAB13, SLC25A6, PQBP1, CHAC1, SLC1A3, SLC35B2, PLOD1, BRCA1, NMRAL1, NIPSNAP1

Study: GSE56788
